Gene list: Doxycycline-1000 mg/kg in Water-Rat-Liver-1d
Species: Rattus norvegicus
Database: Enrichr library DrugMatrix
Set type: genes differentially expressed in rat or human cells and tissues after a compound
Resource: https://ntp.niehs.nih.gov/drugmatrix/

Up-regulated or higher (281):
A2m, Aacs, Aadat, Acaa2, Acly, Acsl4, Acss2, Adora3, Akr1c14, Akr1d1, Alad, Aldh3a2, Amacr, Apcs, Apoa1, Apoa2, Apoa5, Apoc1, Asgr2, Tat, Atp5mc2, Atp5mc3, Azgp1, Baat, Babam2,
Baz1a, C1galt1c1, C1qa, C1s, C2, C3, C4bpa, C4bpb, Ccdc126, Ccl6, Cd302, Cdc50a, Cdh1, Cdv3l1, Ceacam1, Cept1, Cfi, Cggbp1, Chmp5, Churc1, Clk4, Cmbl, Cmc1, Cnn3, Col18a1,
Cops4, Cox18, Cp, Cpb2, Cpeb4, Cpn1, Cpt1a, Cstb, Ctsf, Cul3, Cxcl12, Cyp2a2, Cyp2c6, Cyp2e1, Cyp51, Cyp7a1, Cyp8b1, Decr1, Depp1, Diaph1, Dnaja2, Dpyd, Dram2, Dstn, Dusp11,
Ebp, Ece1, Eci3, Eif2s1, Eif4a1, Eif5, Emc2, Emc3, Erlin1, F5, Faap24, Fabp1, Fabp7, Fads1, Fasn, Fcgrt, Fcna, Fdft1, Fetub, Fgf9, Fmo3, Fndc3a, Fth1, Furin, Gadd45a,
Gck, Gdi2, Glod5, Glul, Glyatl2, Gnpnat1, Grpel1, Hacl1, Hadhb, Hao2, Hdip1, Herpud1, Hexa, HIAT1, Hmga2, Hmgcr, Hmgcs1, Hnrnpm, Hp, Hprt1, Hrg, Hsd17b2, Hsd17b7, Hspa8, Hspb8,
Idi1, Ifrd1, Igfbp2, Inhbe, Irf7, Irf9, Itih4, Jade1, Kat2b, Kdelr1, Kdelr2, Pnp, Klkb1, Lactb2, Lamtor2, Larp4b, Lcat, Lgals8, LOC100910973, LOC120101643, LOC679725, LOC682398, Lrp1, Lrp11, Lsr,
Lss, Ltap1, Maob, Map4k3, Mat1a, Mbl1, Mccc1, Med21, Mfsd2a, Mrpl9, Mrps33, Msmo1, Mtarc1, Mtarc2, Mvd, Mvk, Nfe2, Nfe2l2, Cbfb, Nit2, Npc2, Nptxr, Nr1i2, Nsdhl, Ntmt1,
Oaf, Oas1k, Orm1, Os9, Pawr, Pbld1, Pck1, Pcolce, Pdcd6ip, Pfdn5, Pip4p1, Pitpnb, Pmvk, Pnpla2, Popdc2, Ppm1a, Prdx4, Prkd3, Psma5, Psmb4, Psmb7, Psme1, Ptpn21, Rab11a, Rab29,
Rbis, Rbp1, Rcl1, Rdh11, Retsat, Rfc1, RGD1565157, Rnf128, Rnf139, Rnpc3, Rpl10, Rpl23, Rpl39, Rps15, Rps17, Rps20, Rps6, RT1-Da, Sar1b, Sc5d, Scarb1, Sds, Sec23b, Selenof, Serpina10,
Serpina11, Serpina3m, Serpina3n, Serpind1, Serping1, Sert1, Slc10a1, Slc19a2, Slc25a25, Slc25a30, Slc38a3, Slco2b1, Slpi, Smad5, Smim14, Snrnp25, Snrnp27, Sqle, Srsf11, Stat2, Stbd1, Sub1, Sult1a1, SULT1C1, Sult2a1,
Sypl1, Tacr1, Tbca, Tgoln2, Timm10, Tm9sf2, Tmed7, Tmem14c, Tmem223, Tmem254, Tmem256, Tmem97, Tmt1a, Tprg1l, Tspan12, Txn1, Txndc12, Txndc15, Tyrobp, Uba2, Ube2b, Ubl3, Ugt2b15, Use1, Usp18,
Vegfa, Vtn, Wapl, Ythdf3, Zfand6, Zfp36l1

Down-regulated or lower (319):
Comt, Trnt1, Shfl, Ccdc47, Kank1, Hsd3b7, Nme2, Lhpp, Proc, As3mt, Cox5a, Mdh2, Arhgef19, Dhrs1, Hsd17b6, Uqcrc2, Psmc1, Kcna2, Immt, Nupr1, Psmg1, Cyp4f6, Adh1c, Ctsl, Ppa1,
Dpys, Pxmp2, Samm50, Osbpl9, Pfkfb1, Timm23, Hspe1, Kynu, Urah, Acox2, Cd14, Nfatc4, Abi1, Ugp2, Tsc22d1, Nit1, LOC685548, Bzw1, Cisd3, Stac3, Pecr, Atp5pb, Ghdc, Cib2, Gda,
Insig2, Acat1, Pon1, Nt5e, Pts, Ca3, Hmgn1, Ndufs7, Tmed9, Ubqln1, Pkdcc, Btbd2, Acox1, Pah, Slc39a4, Ybx1, Snw1, Lman1, Selenop, Gfm1, Sod1, Psma4, Slc7a12, Mrfap1, Ang,
Vps51, Rps8, G6pc1, Cycs, Acta2, Agpat2, Ppp1r3c, Ttn, Park7, Notch2, Itih3, Micos10, S100a16, Msrb1, Pdia3, Vamp4, Chkb, C9, Hal, Gk, Katnbl1, Cela1, Reep6, Prodh1, Tgm2,
Psmd4, Sparc, Gjb1, Wdr18, Fbp1, Rpl32, Mif, Ndufb11, Ivd, S100b, Mgat4b, Ldhal1, Psma6, Gamt, Cyp17a1, Pccb, Acaa1b, Slc37a4, Pgam1, Rps10, Ftcd, Ndufa3, Cdc42, Gckr, Tst,
Adi1, Nrep, Rarres2, Sccpdh, Stt3b, Atp5f1c, Pabir1, Dgat2, Nipsnap1, Pnrc1, Psmb2, Cideb, Gbe1, Eef2, Carhsp1, Serpini2, Plpp3, Smpd1, Osgin1, Tln2, Timm8a1, Spp2, Tmem176a, Ttc13, Tmbim6,
Csad, Hadh, Abcb11, Creg1, Mpp1, Btf3, Gabarap, Cavin3, Creld2, Cd74, Prdx1, Gnmt, Fbxo9, Pttg1ip, Asic3, Bmal1, Acads, Adtrp, Lamp1, Nudt4, Mrps16, Ldha, Prph, Ldhd, Sumo3,
P4hb, Mrps5, Uqcc2, Rnls, Dcxr, Ddc, Tram1, Gadd45gip1, Psmd11, Dusp2, Bach1, Parp16, Bsg, Tubb4b, Tpt1, Phb2, Cyp3a18, Pgk1, Erp29, Vps29, Atraid, Gpha2, Mrps14, Cyp3a23-3a1, Peli1,
Stard10, Adipor2, Masp2, Steap3, C1qbp, Otc, Lypla2, Fam162a, Litaf, Mrpl16, Gstm1, Gsta3, Mxd4, Eef1b2, Gstt3, Scp2, Wbp1l, Cxxc5, Ces1c, Macrod1, Rnf10, Perp, Atp5f1d, Txnip, Aldh6a1, Arf5,
Cyp2c22, Atp5mc1, Slc34a2, Pgap6, RGD1309362, Serp1, Tle5, Anapc11, Rps11, Ethe1, Atp5f1a, Avpr1a, Anp32a, Dctpp1, Ppdpf, Srd5a1, Dusp3, LOC302085, Sult1e1, Clpx, Manf, Serpina3c, Cyp2c11, Pacc1, Ndufb10,
Acadl, Taldo1, Etfb, Echs1, Cth, Mrpl27, Fmo1, Ndufb5, Ndufaf8, RGD1561181, Bkgd, Haao, Slc25a3, Ndufb7, Upb1, Bckdhb, Acy1, Hspb3, Rack1, Mrps7, Nr1h3, Fkbp11, Wbp2, Anapc2, Sdf2l1,
Rnf8, Mrpl17, Ephx1, Atp5po, Rps19, Shmt2, Vdac2, Rpl10a, Pigr, Cyb5a, Znrf1, Dynlt3, Akr7a3, Tpst2, Cops9, Sod2, Rrp7a, Rab38, Isca2, Cdkn1a, Sdhb, G0s2, Gc, Abhd8, RGD1565889,
Pklr, Rnase4, Cyp1a2, CES5, Akr1a1, Acsl1, Mrps24, Wfdc2, Mgst1, Apoe, Tspan31, Hspa5, Alb, Echdc2, Fgb, Acadm, Mtch2, Tmem205
